Bimatoprost_HS-578T
Homo sapiens, Harmonizome dataset Tahoe Therapeutics Tahoe 100M Perturbation Atlas

Bimatoprost perturbation in HS-578T cell line (Tahoe Therapeutics)

Set type: drug perturbation
Association: gene-drug perturbation associations by differential expression of gene following drug perturbation
Measurement: gene expression by RNA-seq

Increased expression (100):
COL6A3, CDH13, GBE1, PLOD2, SPOCK1, NAV2, HSP90B1, MYH9, TRIO, KCNMA1, PRELID2, PTK2, HIPK2, COL5A1, CANX, ESYT2, FMNL2, EGFR, SOD2, PABPC1, ASPH, ERRFI1, AHNAK, SLC7A2, AGAP1,
MACF1, CADM1, LPP, APP, ASAP1, COL7A1, HIVEP2, PTPRG, RUNX1, NAMPT, IMMP2L, ATXN1, UBR5, NDRG1, LTBP1, EFNA5, TTC3, UBE2E2, RERE, MED13L, JARID2, MYO1B, ANO6, CTNNA1, STXBP5,
ENO1, TMSB4X, ITPR1, NALF1, FNIP1, ANKRD11, FNDC3B, IGF2BP2, PTPRM, DOCK5, SQSTM1, MYO10, P4HA1, GRB10, FBN1, NEDD4L, FGFR1, JAK1, SPTBN1, MTDH, CCNY, BNIP3L, HIP1, CDK13, SLC5A3,
SORBS2, PPP3CC, YEATS2, EEF1A1, ERO1A, CAMTA1, USP34, PLEC, ZSWIM6, COL6A2, AKAP12, RBM39, HSPA9, ARRDC3, PICALM, EXOC4, KDM2A, ZFAND3, EPS8, MAML2, TNS1, YAP1, AKT3, BTBD9, PDIA5

Decreased expression (100):
IGFBP3 GAPDH SERPINE1 SPARC FN1 MT2A VIM TMSB10 COL1A1 STC1 CD44 EGR1 MAP1B TM4SF1 MARCKS COL1A2 PALLD IFI6 DPYSL3 TIMP3 EDIL3 NKAIN3 INHBA POSTN ITGA2
PFN1 PHLDA1 TFPI IGFBP7 TIMP1 FTL OSMR HLA-A LGALS1 CYB5R3 WWTR1 VCAN HYCC1 CALM1 TAGLN2 LIMA1 PDLIM5 ATP13A3 ICAM1 B2M HMGA1 PAPPA HLA-B PKM RRBP1
SMAD3 TPI1 GLIS3 AXL S100A9 PTGS2 TAPBP FTH1 ARHGAP29 COL6A1 MYADM SQLE POTEF DUSP6 CTSD RPL19 UQCRB ACTN4 RIPK2 SERPINE2 RPL35A RPLP2 RPS19 LOXL2 H1-0
GJA1 KLF6 RFTN1 SH3BGRL3 LMAN1 DLC1 MX2 ATP5F1B LAMA5 CALM3 VEGFA ECE1 PSME4 MYL9 RPL18 PTPN12 TUBB6 CASK ST3GAL1 LOC112694756 ITGB1 CALR CCND1 STK17A AGRN
